Cell-essential genes in HF6562-Cas9
Homo sapiens, BioGRID ORCS

Hit genes have a minimum BF of 3

Cells: HF6562-Cas9 (Neural Stem Cell Line)
Setup: Timecourse, 14 Doublings
Phenotype: cell proliferation
Library: Toronto Knockout version 3 (TKOv3) (CRISPRn, knockout, Cas9)
Format: Pool, negative selection
Genes scored: 18052
Analysis: BAGEL
Hit criterion: Score.1 (Bayes Factor) > 3.0
Study: MacLeod G (2019), PMID 30995489

Hits (3037):
DHX15, POLR1B, CCT3, ALG1, PSMG3, AURKA, NEDD1, PRPF38B, DBR1, ALDOA, PSMB7, POLR3H, CENPM, RPS11, NAA10, SBDS, NSMCE3, SDE2, TOP2A, RPL36, GPN3, PSMA4, RTCB, RRM1, COPA,
POLR2C, HSPA5, EIF3F, POLR2H, WDR33, SSU72, SF3B1, DNAJC9, ELP5, CDC73, TRAIP, NOC4L, PLK1, PSMA5, SACS, NOP56, RTEL1, PDCD11, SNAPC3, CFAP298, NOB1, INTS4, SARS1, UTP4, WDR43,
PSMA3, GPN2, LSS, P2RY2, DHX37, ELOB, ANKLE2, MED14, HINFP, SART3, POLR2L, CDCA8, TIMELESS, POLR3C, LRR1, RNMT, EIF3E, RAN, SNRPA1, TEDC1, EXOSC4, DDX51, SYS1, RPL11, NLE1,
WDR74, CDK6, RAD51D, MDM2, LSM12, TSR1, PSMB2, RPS5, EXOSC7, SNU13, SS18L2, NGDN, CNOT3, SNUPN, ETF1, PRPF40A, PSMA6, UTP3, TRAPPC1, RPS3, SSRP1, NUDC, MTREX, POLR1H, NAA25,
EIF1AD, ALG2, ECD, CDT1, RPA1, SPOUT1, PRPF8, TPT1, NOP58, FDX2, DDX46, ANAPC2, EXOSC2, ALG11, LTV1, RPS23, EIF3M, HAUS8, RCL1, ACTR10, POLD3, RPL8, EIF3A, URB1, PRPF3,
DDX23, PPM1D, GINS3, RNF113A, RNASEH2A, SUGT1, POLR2F, TRAPPC4, HSPA9, RAD51C, TUBGCP4, NUCLEOLIN, TINF2, NUDT21, PLK4, POLR2G, POP7, SQLE, CDC37, NCAPD2, PPIL4, RNGTT, EXOSC3, RPSA, ATP2A2,
MCM4, TTK, TNPO3, CENPW, BUD31, HSPA14, RPL3, CEBPZ, EIF3B, CPSF4, MED18, NHP2, GTF2H1, TXNL4A, TMED2, DHX33, CUL2, INTS11, SF1, CIAO2B, RPL28, PSMA7, CCND1, PELP1, CTCF,
TRAPPC11, NKAPD1, LONP1, CHCHD4, PPP6C, HAPSTR1, SPRY4, AURKB, SUPT16H, MSTO1, VARS1, DNTTIP1, HYPK, POLR3A, WDR46, HDAC3, NARS1, TERF2, NOL6, MCMBP, CDK11A, IGBP1, HNRNPL, CDH2, EIF5B,
TIMM50, CENPO, HUWE1, CSTF3, DNTTIP2, RPL12, GEMIN7, DDOST, FTSJ3, PCNA, CTDNEP1, DYNC1I2, VMP1, SAE1, SACM1L, NUDCD3, PRPF4, AAMP, CENPT, IPO13, PSMB4, OSBP, NUF2, RPF1, GET1,
EIF3G, FBXO5, RPL18A, RBM17, TSEN54, NUTF2, CIAO1, CIAO3, CCT6A, SOD1, HSPA8, POLR1A, NDC80, FEN1, CHERP, COPS5, CCT7, NAT10, ELL, ITGB1, DDX24, INTS8, BRF1, CENPP, POLR3B,
CCDC86, DCTN3, NOP2, SRP9, SRP19, RFC3, DDX56, TRAPPC3, RBBP5, RABGGTB, RBM39, SF3A3, PSMD7, ELP6, CCT8, MCM5, EIF4A3, XRCC5, BANP, C19orf53, RPL18, IMP3, CDK9, ERCC2, SMU1,
PPM1G, ARMS2, UBE2H, NVL, DHDDS, NFE2L3, DOLK, IRS2, PMPCA, NFYC, DDX55, PES1, GNL2, GPKOW, PDRG1, NXF1, SUPT6H, RPL10A, WDR12, UBE2T, TUT1, EWSR1, DCTN6, UTP15, CDK1,
HOMEZ, GPN1, RPS13, LTO1, COPS6, LSG1, DDX11, TBL3, SNRPD1, RPP40, NIP7, TAF5, DOHH, DCLRE1B, MMS22L, SMNDC1, BPTF, HAUS3, AKIRIN2, ABCE1, RPS9, PSMB1, YPEL5, TCP1, ZC3H3,
ESPL1, EIF2S3, MFAP1, HTATSF1, WDR18, TFAP2C, NDC1, CDS2, UBE2C, NOL9, DRD5, PSMD13, MEMO1, MMS19, IPO5, BYSL, CPOX, RPL7, TLCD1, PRP4K, MON2, CENATAC, ATP6V0B, TAF7, NOM1,
EXOSC9, FBL, CHAF1B, COP1, ELP4, TRIB2, PRPF38A, CKAP5, ILF3, NPAT, NUP85, EFL1, PRIM1, PSMA2, LIMS1, AFG2A, EIF4E, HMGCR, TBP, BOP1, CTNNBL1, RPTOR, XPO1, PTPN23, PCF11,
RAE1, NUP153, CDC27, BANF1, TRAF3, DDX59, KIF11, PSMD4, ABCB7, ANAPC11, IPO7, CLTC, DNM2, HAUS4, INTS15, MAD2L1BP, RRS1, ZNHIT2, CSTF1, SBNO1, ACTR2, C3orf38, NOP16, INO80, THOC1,
DNAJC17, THOC3, CENPC, LAS1L, SLC43A1, TADA1, WDR70, COPB2, RPLP2, BUB3, GEMIN8, NOL11, OGT, POLE, ZBTB22, CHTF8, HMGCS1, PSMC6, DDX41, KRR1, ERH, THOC7, PSMC1, N4BP1, NAA15,
WDR26, NDUFAB1, TONSL, INTS5, HEATR3, SUZ12, RACGAP1, EIF2B1, RPL27A, SEL1L, DSN1, CLIC4, MCM6, VPS52, KNTC1, DDX42, TPX2, CCNK, LSM7, GNL3, UTP6, PREB, OTUD5, KANSL3, POLE2,
BUD23, CPSF3, PGK1, MED9, DPH1, NUP50, PSMD14, HARS1, GTF2I, WWTR1, DNASE2, THAP1, APEX1, NOC2L, PDCD5, ATP6V1B2, WDR62, CCNA2, GRPEL1, SAP30BP, POLR3K, AATF, CTC1, DAD1, SMG7,
PELO, UTP20, CCL25, MED17, COPS3, KIFC1, POLR2B, STRAP, SLC25A1, HEATR1, EIF3I, DDRGK1, HEMK2, SPCS2, TIPRL, FANCD2, PAFAH1B1, TAF13, RFT1, WAC, FANCM, EIF4A1, PPP4C, XRN2, PDCD2,
DNAJA3, LSM2, CDC45, TICRR, PAF1, NUP205, NOL8, FANCI, ILF2, KTI12, RPS2, EXOSC5, GTF2F2, HYOU1, TTI1, PHETA2, IQSEC2, EIF4G1, SKA3, ZNF207, EEF1A1, TSLIG1, DRD4, RPS8, GID8,
RPS19BP1, UROD, RUVBL1, ACR, LYRM4, UTP23, GBF1, RABGGTA, CNOT2, PARN, GTPBP4, SDAD1, BTAF1, PPA1, NHLRC2, RPL4, PRKRIP1, EXOSC1, GTF3C5, EAF1, CHAF1A, BAK1, RSBN1, TMED10, DDX52,
ZNF574, RBM25, POLD2, SMC2, PSMD12, OR1I1, RMP24, MTBP, SRSF2, YARS1, COG1, PTPA, CDC123, CYB5R4, FLII, DHX9, GTF2E2, XRN1, FASN, KDM2A, NDUFAF8, CSNK1A1, TAF5L, YAE1, MST1,
MSL3, TAF8, SKIC8, RAB34, CS, SF3A1, ZNF276, EEF1G, CDC20, NUP93, DHPS, SNRNP27, CCNH, DGCR8, CFDP1, RPL30, TAGLN2, OAS2, DTL, RPS21, NAA38, SHQ1, FANCL, ZFYVE9, ZNHIT3,
SYMPK, WDR25, LAGE3, PTAR1, FAU, PNISR, PPP1R12A, LST1, EIF3J, SOCS3, RRP36, MAK16, KATNB1, TRRAP, EPHB4, MYC, FOXM1, KPNA6, ACTR1A, SRSF7, PRMT5, SRBD1, GRIK2, CARM1, TSR2,
EIF3D, MCM3AP, TTC27, TMEM230, VPS18, KY, RRN3, LAMTOR5, IRF5, EXOC8, GBX2, ARHGEF17, MZT2B, DNAJC7, GNL1, RPS18, TUBD1, SCAP, FECH, RPL27, WAPL, RPLP0, NOC3L, GINS1, RPL7A,
BICRA, DDX54, INTS2, MARK2, ESF1, RPL10, CENPN, ACAT2, RNF40, ZBTB12, PABPN1, COPE, RIOK2, TMEM11, UPF3A, ATP6AP2, BAP1, HTR3A, CCDC137, WDR1, ATP6V1A, NFYB, AFG2B, C8orf33, U2AF1,
IPO11, INTS7, ZNF622, RPE, RPL23, NDOR1, RHOT1, LSM3, PCDHGA12, NACC2, POLE3, FAM50A, NASP, ZC3H18, SEC61A1, UTP25, TRAPPC13, PSMA1, CPSF1, PMPCB, RPL14, KPNB1, ACTN1, RNPS1, DIMT1,
WDR83, SURF4, ARCN1, RPP30, CSNK2B, FAAP100, RPL35, IARS1, RPF2, TPI1, RTF2, MTMR9, PNN, B3GAT1, ALG13, RSU1, EPRS1, NIPBL, SRSF1, OIP5, CWC22, POP5, ADCY6, RFWD3, HIP1R,
NDUFB7, ARHGAP42, PTTG1, UBA1, DUT, RPL31, ZNF407, AASDHPPT, RNF20, CHORDC1, RBM19, WEE1, RMP64, CHMP4B, GSE1, CREB1, POLR1D, PHLPP1, PABPC4, CINP, MARS1, ATRIP, CDK12, OTUB1, IMP4,
PRCC, FANCF, THOC5, SNRPF, PGGT1B, BRCA1, EIF3L, DDX27, TOMM22, NOPCHAP1, CDK7, DYNLRB1, CDC42, CDIPT, KARS1, PSMD2, CDC26, LSM6, KIN, MPHOSPH10, POLR1C, MAP2, RPN1, TAF1C, EXOC4,
RTTN, COX7C, ZNF830, OLIG3, FBXO11, PNMA2, SART1, PPWD1, TSLIG3B, CCT5, ISG20L2, MED4, SET, PDIA3, RPL37A, ELAC2, PRPF19, ARHGAP39, CWC25, ISCU, UTP11, EXOC5, THG1L, ABCF1, GTSE1,
CEP76, METAP1, SAMD4B, TPR, BRD8, ELP3, ZWILCH, ATP6V1D, LINGO1, ERCC8, BUB1B, ZCCHC9, NADK2, TUBB, ZFC3H1, AARS1, VMA22, APEX2, ATRX, MCM2, RPP14, TMEM41B, PUM3, SPATA3, DCTN1,
NUP133, SNW1, SMG1, MYO9A, GNL3L, SIN3B, ACMSD, CHEK1, PHC1, PPFIA1, GATAD1, POLR3F, ZSWIM7, RPS15A, DONSON, USP7, IGF2BP2, GFER, CD44, NCKAP1, TRIM28, APOC1, MIIP, MEGF11, MDM4,
KHDC1, PSMB5, CCND3, DHX35, SAP18, MOB4, HNRNPK, HIRA, ERGIC3, NCF1, ANKRD49, RAC1, ERCC3, DVL2, NUP43, MATR3, KCTD10, IDUA, MYBL2, NECTIN4, TEN1, PHF12, SRF, RPS16, TPST2,
VPS39, FARSA, DNAJB1, SRP14, NCAPG2, NUFIP1, NFATC2IP, FURIN, FOXO3, PEX5L, TMEM151A, CD163, CENPA, EIF3K, NUS1, SRFBP1, TBC1D22A, XTBD1, UBE2O, MBTPS1, API5, PLEK2, HSCB, CPXM1, YJU2,
PAXBP1, EMSY, POLA2, CBX4, DNAAF10, TAF3, ATP6V1C1, SMTNL2, SMG8, CCT2, WDR82, JMJD8, LMNB1, TAF11, SRP68, SHARPIN, RNF7, PEX1, HS6ST1, RPS25, SPC24, TRIP13, JOSD1, FANCA, NOP9,
POT1, ZNF322, MRPS22, TADA2B, GOSR2, VPS25, HAUS5, NDUFAF1, MIPEP, KPNA4, NAPA, REXO1, TEAD1, INTS3, TSEN15, DDB1, SON, FKBP5, FNBP4, MAP2K1, MZT1, PCBP1, MIDEAS, PAK4, NF1,
YTHDC1, SAMM50, ANAPC5, WDR77, VPS28, MUL1, TIMM10, EHBP1, ATP13A1, FOLR2, PARP1, RPAP1, SMCHD1, DDX10, EPOP, SRSF3, ATP5PO, TCP11L1, MYO5C, MAML1, NAA50, BCL2L12, NCBP3, CLEC3B, DUSP6,
RFX3, CORO1A, CHD2, RNF31, SMPD3, DPY30, ACLY, CENPK, SRPRA, PITPNB, ANXA2, ZNF560, H1-5, TOMM5, FNBP1, RPL19, GNB1L, NACC1, ZBTB25, FIRRM, TTL, PIM1, CRCP, ZNF76, ANKRD23,
TRPM3, UQCC2, PPP1R35, TMEM242, METTL16, WDR91, KLF1, GTF2B, MISP, TAF1B, LAMP1, ARID2, ATP6V1E1, UFSP2, HUS1, COL25A1, EIF2B2, DENR, RPL13, SSR3, RAB10, ADGRF2P, KAT8, LMBRD1, BCCIP,
ARHGEF5, COG7, SGF29, CHMP5, RTF1, CDCA2, SLC7A6OS, CAPZB, PIK3C3, CEND1, USPL1, FKBP6, SLC32A1, ATAD5, CCAR2, SURF6, GINS2, SRSF11, EIF5AL1, EIF2B5, SCAMP5, TNFRSF10D, PPP2CA, KAT5, TIMM29,
ARGLU1, MCM7, MAU2, GPR137, MYL7, MED7, CNP, SCFD1, CDH1, APOF, LGR5, PAPOLA, NME6, TUBGCP5, GET4, SMC3, ZNF839, ECT2, RASD1, SLC9A4, XIRP1, SEPSECS, RPLP1, AP1S1, PRMT3,
FNTB, DRG1, DNMT1, SFN, UBTF, PPP1R2, PCNT, RNF5, KIF23, HCFC1, HTT, DKC1, MRPS26, MAF1, CCAR1, BMS1, CFAP410, USP36, COX6A2, KMT2A, ANGPTL4, SUPT3H, GDPGP1, FCF1, ATP5F1B,
ICE2, LIAS, SEPHS1, PSMB3, FCGR1A, GPR146, AP2M1, TP53TG5, BRCA2, GLRX3, RPS19, NMNAT2, PPP2R3C, DPAGT1, TASOR2, CENPF, TRABD, ABHD3, ATOSB, PRELID1, CA4, RPS14, TJP1, SPP1, LHX4,
MCEE, ALG14, NSUN4, WDR3, ZNF516, ATXN10, CDK5, PRX, NSF, DRC4, TXNDC17, SRSF10, ME3, CFAP20, HMMR, NUP214, TOP3A, WFIKKN1, GTF3C2, BRAP, UNC50, XRCC3, PYURF, ZNF148, PAXIP1,
GAR1, RMI1, TTI2, XAF1, FDPS, RBM33, ARHGEF19, CIZ1, ORC4, PWP2, MEF2B, EMC1, TSG101, KIF20A, STRC, COPS4, COG3, HNRNPLL, TMEM258, SEMA3G, CENPI, TOMM20, USP5, PPM1E, FAM229B,
PLA2G12A, MRPS28, CIAPIN1, TM9SF2, EEF1AKMT2, VCP, ZBTB35, SHLD2, DNAJB6, RRP9, ZPR1, STAG2, RBBP6, ANKRD35, RXRB, ZBTB45, NR2C2AP, MBL2, FAM177A1, ETV1, LIN54, CEP41, TTC4, SRRD, ENO1,
EIF2B3, FDFT1, RNF145, DIS3, DEXI, NCAPH, SPMAP2L, PLAA, IKZF1, ZNF335, POLR1F, MED11, CDC16, TEX10, SLBP, TBCA, BRK1, FGD2, WDR7, OR1M1, KNSTRN, MEPCE, NEFH, EXOSC10, ZACN,
IER5, METTL3, TTC36, PHB2, FAM220A, NUBP1, CCDC144A, ALYREF, SNRNP48, TBX15, DYNC1H1, KLHL21, NCAPG, TP53INP2, ZBTB7A, MRPL41, C16orf54, CELF2, FOSL1, CTDSP2, VPS33B, SEMA3C, CSK, SYT1, GJA8,
NUP155, RAD54L, ABRAXAS1, BRAT1, SAFB2, PCID2, SF3B2, TUBGCP2, CCNT1, PAQR8, STX5, CALML6, POLG, NAB2, PEX2, VPS13D, RPL5, SF3A2, TXNL4B, CREB3L4, METTL1, MOCS3, DCDC2B, PPP2CB, INTS6,
MAST2, WDR53, PRSS3, UBE2I, CCDC17, ZDHHC5, COG2, DEFB130A, YEATS4, OR4D1, OR2H2, BEGAIN, ANAPC4, EED, ANKRD11, TMEM100, LINC01547, PRSS23, MCM10, DDX21, RPA2, DLD, RAB1B, ZNF285, ZBTB7B,
BCAN, IL12RB1, PHACTR4, ATL3, NADK, NOP14, MARCHF2, MTG2, CTR9, PTPMT1, ARMC5, POLR2E, RPRD1B, SANBR, SIX2, ERAP1, TOP3B, P2RX2, C1QTNF3, FIP1L1, NIBAN3, STX1B, SNRNP200, TRUB2, BAZ2B,
ABCC6, RAD17, PPP1R18, DCAF6, ACTL6A, PAX3, PRMT1, PTK2, FDXR, GPR26, AIFM1, SV2A, TARS1, CDC40, ADRM1, TMEM127, AGBL1, EIF2S2, GEMIN5, RPP21, TFAP4, PNPLA8, MRC2, EEFSEC, SMC4,
ARL8B, SFSWAP, PPP1CB, H3C10, LUC7L3, FLACC1, KCNMA1, CHCHD1, SIAH1, SF3B3, MAPT, ACTR6, EEA1, MCRS1, PRMT7, PRDM16, PTGER1, P2RY13, GJA1, HMOX2, IPO9, SWT1, PRPF31, TAF2, SF3B5,
AGK, SMARCA4, CPNE1, COX6B1, FAIM2, FAR1, GARS1, TIMM44, SYNGR1, KAT2A, CKAP2, STN1, TMEM121B, C1QL2, ROMO1, ZNF696, EIF2S1, ABT1, SNAP23, KCNA3, GPR25, RBBP4, MYO1H, USP39, MTMR4,
RNF8, PIK3R3, NFS1, CDC25B, AVEN, XRCC1, SLC39A7, SEPTIN7, NFATC4, HNRNPU, TARDBP, PSME3, NPL, SLC25A28, CBX2, GOLT1B, KDM1B, TSSK6, EXOSC6, PODXL, COMMD5, PPM1K, DIDO1, TIPARP, SCNM1,
PFKL, WFDC12, PGBD5, ARIH1, PANK3, RPS29, SLC6A6, NAF1, MARCO, CEP97, ARF4, TMEM253, RANGAP1, MCEMP1, HES1, ILK, ABHD17A, KLHL42, UBA52, NOL12, GRB2, ASB17, NME1, RBM8A, STARD7,
LMNA, INSR, CBY1, RRP12, POLR2D, ZBTB11, CARD9, DCTN5, HPS6, NCSTN, GTF2H3, CASKIN1, RPL34, ABHD11, RPP25L, MRPS5, SEC63, CDH13, EGR1, ARHGAP33, AP2S1, CEP192, SNAPC2, TNPO1, THAP11,
STAT5A, CEP57, ZNF229, EXOC1, ELF3, TBC1D10B, MCPH1, COPZ1, PARVA, SPPL3, SOX11, TRIM45, ZP2, RHOA, SRARP, SH3GLB1, B3GNT3, RBM4B, RPL38, CASS4, ELP1, PRDM10, TMEM74B, PLRG1, FMNL2,
STX1A, BRI3BP, NUP88, WDR73, TIGD5, TIMM22, CAMK2G, OR6K6, PCGF1, CNOT9, POLE4, DEPDC1, ATP5PB, PEA15, B4GALNT4, GCN1, PYM1, P2RX6, DNLZ, EEF2, ITGA6, AKR1D1, ORC6, ZNF598, PABPC1,
C22orf42, RPS10, NDUFB6, SIVA1, POMT1, SLC39A9, COL8A2, GTF2A2, CSE1L, GTF3C3, SPTSSA, NOL3, C16orf86, COG8, CMPK1, CETP, ODF2, AURKC, MIS18BP1, LRRC8E, NOTCH2NLA, H3C6, TRNT1, RPS27A, C1D,
PLA2G2D, ZNF467, RPS4X, RBBP8, EP400P1, KANSL2, PSMC5, DNAJC2, PLPP6, RSPRY1, DCTN2, ALDH7A1, DUSP1, CDYL, HES7, RAD21, LARS1, PPP2R5D, NUP58, DAPP1, QARS1, TBC1D22B, SASS6, CBL, POP1,
FBH1, DHRS11, KDM3B, TBC1D20, GET3, EEIG1, NAA20, KRTAP5-11, USP33, PTCRA, MAP2K5, ITPK1, RPL32, RFC2, MTMR3, EXTL3, UBAC1, FAM180B, THAP12, NPEPPS, TDG, NCAPH2, VPS4A, ATXN2L, ATP10B,
MS4A15, DBN1, MCTS1, MRPL45, ZKSCAN5, ESYT2, KMT5A, CARS1, NAA40, ACTR5, ISCA2, NDST2, CITED2, ZNF217, SNRPD3, PHAX, CYP2S1, NSUN6, GZF1, MED8, ANKRD52, PNO1, TRNAU1AP, CHRDL1, ATRAID,
MRPS7, TUBG1, BRD4, OLFM4, WBP11, GRIN2D, MAD2L2, PLG, POMGNT2, CYP1A2, GNA14, GRHL2, SLC13A1, PMVK, CIB2, PDLIM7, AGPAT5, HS1BP3, DMAP1, SLC25A19, RANBP6, ITGA7, ARL4A, NR1I3, RGL2,
B3GALT5, RLF, UBE2S, PSMC3, PINLYP, TXN, SLC25A44, HELQ, NXT1, PNKP, WDR59, RRP15, GUCY2D, FANCG, ABCD4, NEDD8, QRICH1, MYBBP1A, RFC5, CENPH, NINL, MRPS14, USP10, PDCD7, MSMO1,
CD2BP2, GMPS, RPA3, RRM2, PRKD1, NAA30, CDADC1, ARHGEF7, CHD8, NDE1, TUBA1C, CLDN19, OPN1LW, BID, ACACA, RHOQ, SMG5, RAB5C, FHOD1, LAMC1, TMEM95, MARK4, INCENP, CPSF2, TULP1,
RAD1, UFSP1, TARBP1, KRABD3, SCG2, MED10, H2AC11, RESF1, DEDD2, LRFN4, RNF125, ATP5F1D, TMPRSS7, SOBP, JTB, GLE1, SPRYD3, CDHR3, PRSS57, ACTL7A, ZNF213, PSMF1, PARL, WIZ, MSS51,
FAAP24, NACA, HAL, SOFU1, SHB, PBXIP1, SMG6, PROM1, VPS72, STAT3, SOX3, ORC2, GGPS1, URB2, VPS41, IL22RA1, TLN1, DUSP12, SIRT3, LIN52, BOK, KLHDC3, RNASEK, DDX5, RTL6,
KCNK18, EXOC3L2, HEG1, MVK, WDR87, TRIM16, EFTUD2, NUDT17, ZNF513, STAG3, PSMC2, TMEM132E-DT, WDR44, FHIP1A, MYBPC3, STIL, GLIS2, TIMM8B, CLDN3, FAM20B, TMEM51, SLA, ARFRP1, CCT4, MBOAT7,
GHITM, IL12A, OTUD3, AGPS, SRCAP, LIG4, IRF2BP1, SPRY2, FBXO34, PUF60, DRAP1, OR4N5, CASR, CXADR, ITFG1, UAP1L1, PGLYRP3, FARSB, LY6G6C, ARL4C, U2AF2, ADI1, ECHDC2, TSLIG3C, CDC50A,
NDUFA13, CHMP2A, ZNHIT1, USHBP1, GPATCH8, MEAK7, NFKBIA, BRWD1, BABAM1, MED30, EHMT2, CAMLG, RTN4RL1, ORMDL3, TRAF4, PSTK, VAPA, PDE6A, PRR23E, CSPP1, LSM14A, ARFGEF1, PSME2, PRPH2, GRSF1,
LCLAT1, NDUFB4, IGHMBP2, ZIC1, UFL1, BCR, SEC23A, ANO4, CYP7A1, PDCL, ZBTB18, CAPN10, RAB1A, ZW10, SKI, SEMA6B, SRGAP3, TCF15, ECHDC1, LACRT, AHCTF1, CIRSR, NKX2-5, KLHDC7A, MED21,
S1PR1, RBM28, PISD, GTF2A1L, SSH1, CNOT8, KLF7, FAM167B, UPF2, OXCT2, RACK1, RHBDL2, SLC23A3, RTP1, ALOX12B, SEPTIN5, KIAA1143, MED28, UBFD1, UBA2, RAB3GAP1, MVD, HADHA, ARL15, GFRA4,
ANKRD10, GDPD5, CLP1, SLIT1, FMC1-LUC7L2, EBF2, MAGEB1, ATP5F1C, C9orf40, RPAP2, NFKBIL1, CSF2RB, MIOS, PRKACA, CTNNA1, PAFAH1B3, COX5A, SNIP1, UBE2N, CD34, MSX1, SHISAL1, C16orf89, ST8SIA1, MSI1,
ELN, CLOCK, NPEPL1, GPATCH1, TRIM29, STK40, MTA1, SRP72, LRCH1, NR1D1, APOM, ATP1A2, XRCC2, COPB1, TRMT61A, FAM222A, SRRT, NBAS, GPR151, CSNK2A1, DPY19L1, C1orf174, SLC12A9, RPL13A, ATP5F1A,
MICU1, CRY2, TRAF7, SPHK2, ZZZ3, SLC45A4, SLITRK6, PLEKHA5, RNF41, ERRFI1, DHX8, KRI1, USP1, FAM106A, SNRPB, OR2M5, MRPL35, NUMA1, AGFG2, USP13, EEF1AKMT3, NUAK1, NKIRAS2, ZNF595, TAMALIN,
DPPA4, DNAJC13, VAT1, WDR5, SINHCAF, PMF1, HOXB4, TLX2, CENPE, KIAA1191, NAGPA, AKAP8L, PAGR1, SGSM1, OLA1, CDH15, TRAPPC8, RPS27L, TTYH2, NOL10, VPS54, TPRKB, SPECC1L, WTAP, NBN,
NPC1, TGIF1, SNX7, RPS3A, H2AC6, KCTD12, CHMP7, SPTLC1, CDC37L1, SUMO2, KNL1, NRXN2, CRAMP1, SGTA, PRR30, CACNB3, FES, SKIL, ASPRV1, KIAA1586, PPP1R12C, PLXDC2, DEAF1, SENP5, CLPP,
LAMTOR3, ZNF865, PKP2, MARS2, KRTAP10-7, C11orf48, FEZF1, PRRC2C, RBFOX1, QRSL1, SLC30A8, COG6, WARS1, FOXK2, PCNX1, IMMT, SLC9D1, ZNHIT6, PDCL3, SFR1, HMGN2, PRKAR1A, ADGRF3, BDP1, DMRTA2,
CLDN1, SEC13, CXCL3, BLOC1S5, NAA35, HJV, THRA, ADAM10, HAUS2, TOMM40, CCDC136, EFNB3, VPS16, CFL1, MED31, LINC02871, NOSIP, PDHB, MED1, TRMT6, NRDE2, ARLN, FRY, KPNA2, EMC7,
MEAF6, PRPF39, ATP6V0C, AIRIM, ZBTB44, ISOC2, WBP1, PAK6-AS1, MRM2, DEFB136, RIMKLB, ELL3, KCND3, MCTP1, TRAF2, FAM78A, SLC30A9, WDR36, TEKT2, LRRK1, SLC25A23, TJP3, TRHDE, TMEM190, OR3A1,
MINAR1, NDUFB10, CFD, MAP3K6, NRF1, ALKAL1, BDH2, PTPRJ, LRRC10, CAPRIN1, PCOLCE, OR4K13, RTN3, NDUFB11, USP40, POLR2I, ERAL1, CHST8, CHAD, ARMH3, SLU7, KCTD16, DRC12, CFAP100, CD27,
MINPP1, CTDSPL2, SRRM1, HSP90AB1, GORAB, TYW3, HIKESHI, MAPKAPK5, KIF22, SLC35D1, RTN4R, DYNLL1, SH2D1B, ANKDD1B, FAM124A, C22orf46P, TBCB, PHF10, LEMD1, SLC25A39, CD69, ZMAT5, KLHDC8A, MRPS34, TTC1,
MAP3K10, MAEA, CCNG2, ZNF180, TSC1, TMA16, MLC1, VILL, TPD52L3, RNPC3, SETMAR, MELK, SLC1A2, OGA, ERP44, ZBED6, TAF12, PTPN9, KCNA4, BAALC, ATP6V1F, FUT6, RADX, UBR4, TM6SF1,
UFC1, RNF19B, EEF1E1, THAP10, AK3, CYP51A1, PICK1, CLSTN1, TMEM147, ELMO2, LCN1, MRPL22, ARSA, FASLG, QTRT1, NCOA6, EEF2KMT, ACOXL, RBAK-RBAKDN, COG4, DOP1B, TRIM15, STK11, SALL1, H1-2,
COX4I2, RHBDL3, HSPA2, TMEM115, FANK1, RNF135, C11orf87, NSMCE4A, TIFAB, CUX1, PCGF6, SCG5, GPRASP3, CD276, DTYMK, ZNF736, PLA2G3, MYBPC1, KANSL1, VDAC1, SLC38A10, CARD8, TMEM128, CNFN, METTL14,
DBNL, RPL39, ECHS1, SSR1, BPGM, TBCC, MRPL32, PIGM, MBTPS2, OR51S1, TNFSF14, LTN1, CUL1, PLEKHD1, ZFPM2, DMKN, TM9SF3, BCL2L15, ATP1B3, PROSER3, ENY2, FAM114A1, NR3C2, RCC2, FCGR2A,
MED6, GFRA2, DBF4, ARMC6, TREX1, UXT, SERBP1, TMPRSS11E, ZFAND6, BHMT, RUVBL2, VHL, RABIF, NIPSNAP1, GCNT3, ARPC4, TMEM216, COMP, NOP10, ENPP6, DDHD1, BUB1, FXYD6, CHRM1, UBE2L3,
PRKCG, YKT6, PDSS1, PIEZO1, CAMK2B, SMIM5, TMEM240, IZUMO1, FGFR3, TSPAN13, OR4A15, KDSR, TRADD, CDC34, RASAL3, TMEM200B, CR1, VIPR1, KIF2A, UBC, TBCCD1, TUBE1, TMBIM1, PRUNE1, ST6GAL1,
MEFV, DUSP4, PAX1, PAFAH1B2, SLC25A33, DECR1, DHX34, ANKRD18B, TUBB8, HOXA3, TRIM44, COL11A2, ZNF780A, CLASRP, DLEC1, UVRAG, EMC9, DDX6, GEMIN4, CCT8L2, TPRG1L, CENPQ, MRPL51, SUN2, S100Z,
MYPOP, UTP14A, ANKRD1, SEC61G, SMIM21, ALDH1A1, EPX, CCNB1, ACSS2, BRD7, GOLGA3, FMN1, ATMIN, NELFB, PLA2G1B, HERC3, C3orf22, GOLM2, NSUN5, BHLHA15, CDC23, RGS7BP, PRDX2, MRPL44, HOXD13,
PAK1IP1, ARHGAP5, APOOL, CERS4, SSBP4, GLRX5, SMDT1, PCBP3, TLNRD1, RIOK1, CEMP1, AKT1S1, LSM10, C12orf76, YLPM1, ZNF709, GATA3, REST, MYH8, C4orf33, ATP1A3, SNX25, LEPROT, CELF4, RPL41,
TXN2, CHURC1, PLEKHA8, NKX3-1, HTR1B, ETAA1, UBL5, FBXO36, MAN1B1, FBXW11, TTYH3, PLB1, OXGR1, KRT72, UBE3C, ZNF219, WDR75, NLRP10, HIGD2A, TMEM210, C1QBP, WDHD1, TRIM64B, WASL, METRNL,
EFS, GNPAT, NT5E, SMCR8, STXBP4, PAEP, PSMD6, RBM4, FOSL2, PRRG2, DDAH1, DNAJC8, FNDC1, KCTD21, SLC25A10, EIF6, STK17A, HS6ST2, IDI2, SLC10A5, MRPS24, H2BC11, NEBL, CREB3L1, C1orf94,
RASL12, BNC2, MB21D2, ZNF593, GRK6, RNF43, NFASC, AUNIP, TESMIN, ZC3H14, ORC3, FDX1, SYCE2, CD151, RAB3GAP2, MTCH2, RAB42, UCN, RHEB, ZNF470, DR1, ZFP64, SMARCA5, DPH2, RAET1E,
TAF4, SLC35D2, C1orf216, RBP5, SF3B4, UBR5, TIMM23, SETD1A, NUPR2, FAM32A, SLC43A2, MATCAP1, ZNF396, MYL5, ZC3H8, PSMD1, CFAP77, SFRP2, CATSPERQ, SPTAN1, TMEM161A, HS3ST3A1, CASTOR1, C1QB, CYP2A7,
TCF20, TOR2A, ARL2, SPPL2C, ZNF24, TLK2, FUBP1, TSPAN18, EIF1, ZMAT2, OR6C2, KEL, SHBG, BIRC7, PPIE, GABPB1, ODF4, CSTA, C4orf50, P2RX1, PYCR3, RBM22, PIP5K1A, ZNF479, CYTH2,
ACTL9, GMNN, CLEC2A, PPAT, NUPR1, MAFF, RPS27, MED26, INF2, PAM, MLEC, DNAAF5, TP53I11, RABAC1, GJB1, TMEM64, NCOA2, ETFRF1, CCDC127, C22orf23, MIR1-1HG, DCP2, ANKRD29, CYC1, C17orf78,
EYA3, MIER1, RSPH6A, SLC22A8, HP1BP3, ZSCAN12, TPH1, OTOP1, FAM228A, TRAPPC2L, BNIP3, AP3S2, NR2F2, TMEM51-AS2, KIF14, ATL2, ARPC2, PYDC1, RPS6KA2, SCAND1, TOX3, ADH5, DROSHA, MNAT1, P2RY11,
OR5L1, SMC6, OGG1, CDX2, AQP1, FOXE1, ZER1, PGS1, CCP110, ARMC7, KIF1A, PPP1R7, MSLN, CPSF6, CAAP1, ICMT, COQ10A, UQCRH, USP2, NSL1, EIF5A, COL4A2, SLC19A2, CENPL, MTHFD2L,
JPH2, LONRF2, ECEL1, DCUN1D2, MED15, NSMF, ADSL, COX5B, LCN10, ZMYND10, OSBPL1A, RFX7, ATXN2, APOL3, PI4KA, EPC1, RPP38, POLR1G, IFI44L, PCNP, MAP6D1, NOL7, ZDHHC17, ZNF629, SEMA3E,
PXN, PAN3, SYCE3, TAPT1, PCDHA12, RFC4, TXNRD3, GUK1, RGS11, IP6K3, RAD9A, STMP1, IFI6, VPS9D1, TCP11L2, GNPTAB, TRNP1, ZNF777, FIMP1, WDTC1, SCAMP4, FBXW8, DHX36, SCML4, PGPEP1L,
IL17A, ITPRID2, RAVER2, MBD3, VRK2, RAD51B, EIF4H, KIF2C, GPX8, MFSD12, TOR1AIP1, AMIGO2, GOLPH3, ATP7A, SLC6A16, SLTM, KIF17, CCNT2, H3C7, GPR142, KNG1, PRSS33, MTRF1, CCDC85C, PSMD11,
TELO2, PDE8B, SKA2, EDEM1, KLK5, PYROXD1, MTPAP, MICU3, KANK4, MSH3, MYSM1, SLC17A7, DIPK1A, C19orf25, STK39, CACTIN, BMERB1, SP9, KRT23, SRC, SPOCK3, FAM184B, DNASE1, SUPT5H, BRIX1,
PCM1, R3HCC1L, NFKBIB, MARK1, SCARB2, GRK5, PKIB, PFDN6, CCDC15, NAE1, TMEM182, KRT24, LURAP1L, ERCC4, NUP210, NUFIP2, MYBPHL, CEP43, POGK, PIP, OXA1L, U2SURP, UBE2D3, NPLOC4, TECPR2,
VPS35, RBP3, MRPL53, ZNF85, ANXA9, ZNF236, POLA1, QPCT, LVRN, SAMD9L, CALR3, CYB561D2, SV2B, H1-4, ARFGAP2, SNRPE, MAZ, CARF, D2HGDH, ACD, OSGEP, LAP3, MBOAT4, SLC39A13, DMPK,
CIPC, ZNF423, CASD1, RPL9, SORD, UCP2, APCDD1L, BPIFB2, KCNMB1, CCDC60, CCNP, PON1, EIF4EBP1, PRRX1, KCNA2, ACHE, TBCK, SLC36A4, PSMD9, POLDIP3, SLC12A2, TK1, PPM1B, KRT222, TMEM131,
PPARA, MEIS2, TPRN, KIF3A, CXCR5, DNAJC11, CHADL, KDM3A, GPR65, HESX1, ADSS2, USP34, EXOC2, ZNF628, PITPNM2, SPACDR, ARF3, LUZP4, ESPNL, VMAC, SKA1, ESCO2, USP48, MMP17, SPATA7,
ATP5MK, ATOX1, RAP1B, DNA2, TNIP1, DLX4, IGLL1, PC, SLC34A3, CD59, UNC119, CTNS, HTR3D, GLB1L, STK3, WDR55, ZNF589, TSGA10, MRPL54, STX12, SLC33A2, YIPF1, UBXN4, SLC25A29, MED27,
GRAMD4, PDE4A, MYO6, KRT37, TET1, TMEM151B, RDH10, MDN1, FADS2, CLCA1, ZBED3, EML6, DUSP26, XPNPEP1, LMO1, TXNDC15, BBLN, OR2AP1, AUTS2, AGA, SLC35H1, GNRH2, POLR3D, HSDL2, BCL2L14,
ELMOD3, MYBPC2, MSMB, CASC3, PRMT9, CSPG4, TMCO4, CCDC122, ATG13, HGD, HHIPL1, BTBD1, PTGER3, CD8B, OR5D18, OSBPL9, SLC25A34, MRPS23, TIMM13, HIPK1, INTS9, LIME1, MXRA7, CBLB, LENG8,
TIMM8A, KCNJ5-AS1, TUT4, KLRG2, AP1S2, CWF19L2, PTGES3L-AARSD1, IMPACT, MPZ, INTS13, RBM48, GPR19, SLC41A3, EPHB3, RAD51, NR2C2, SHISA6, S100A5, MTRF1L, FBXW10B, TNNC1, ISCA1, LPAR2, MET, SSB,
CDC25A, ADAT3, UCHL5, SLF2, CFAP97, TMIE, LZTR1, ANKRD39, C16orf96, NHERF4, KIF19, GON7, CA8, INAFM1, TRIT1, NELL2, CGN, MFSD6, RPAIN, IKZF2, UNCX, STON1, MRPS35, UQCRB, OCA2,
IBA57, YIPF3, ATPAF1, CCDC9B, PAN2, PITX1, UQCC5, PSAP, RPL35A, KRT79, CEP126, TLN2, C5orf24, CAPN12, PKN2, ACTRT1, OR2B2, HMGCL, TADA3, TMEM143, BNIP5, MAP1S, SHKBP1, APOL2, MIMS1,
WWP2, RAB18, GSDMA, PROB1, HMCES, GIPC3, SLMAP, PKM, SCARF2, DNAJB2, DCAF7, HMBS, C15orf61, BLOC1S2, RAB17, SNRPD2, CYREN, UVSSA, PKN1, BTBD2, ACSL4, WDR76, GOT2, PCSK7, SLC26A10P,
PERM1, MAP1A, PALB2, VRK1, ABCG8, ZNF8, MFN2, CUL3, JSRP1, PIEZO2, FOXI1, MRPS17, GPAT2, RNF223, CPXM2, AIP, CLINT1, USP37, MRPS12, UROS, DRD3, NCBP1, NELFE, ANGEL1, VMO1,
XRCC4, EDC3, SYNDIG1L, RCAN1, EVI2B, PAK5, HPCA, TRIM24, ULK4, TNFAIP1, MAFA, EGF, FYTTD1, OR1D2, MSL1, SAFB, HOMER2, UBE2D2, EXOC3, ZNF585B, SLC35E1, SPCS3, NDEL1, ZNF584, SMO,
MCRIP1, ADAP1, GLIS3, BCL7A, TRUB1, ABCB11, HSPB7, FAM47E-STBD1, PLEKHH2, PIGA, PPP1R3F, UAP1, M1AP, SLC60A2, C5orf47, ERG, COX19, NFKBIE, ACSM1, CYB5B, YWHAE, COG5, MZF1, ELOVL1, MPP4,
RPL15, RRP1, OSTC, ZNF503, DNAAF4, TP53BP2, LRRN4CL, H3-5, CPNE7, UNC13A, SMC5, TRAPPC6A, ST8SIA4, CLVS2, MIER2, SEC23IP, COMMD3, RIOK3, PCK2, OXLD1, DACT2, TMEM165, HTR7, GPR85, TGFBRAP1,
IRF3, TROAP, RCAN3, TSEN34, CCDC167, GCSH, PLA2G2C, MAN2C1, ZNF280B, WRAP53, SPTLC2, MCM9
